CRCGN010_HEPG2_24H:H17
Homo sapiens, Harmonizome dataset Carcinogenome Chemical Perturbation Carcinogenicity Signatures

chlorendic acid 2.49 um perturbation at 24 h in HEPG2 (Carcinogenome)

Set type: small molecule perturbation
Association: gene-small molecule perturbation associations by differential expression of gene following small molecule perturbation
Measurement: gene expression by L1000 assay

Increased expression (32):
PNKP CXCL2 LCN2 CSK CARMIL1 RPP38 PPARG HERC6 MAP7 CEMIP2 RRS1 MELK DIPK1A NOL3 CEP57 EVL MICALL1 HLA-DMA GPER1 KLHL9 CHEK2 GPATCH8 TXNL4B NDUFAF3 PAAF1
ABHD11 NISCH TPD52L2 GRWD1 RSAD2 PLSCR3 ADAM10

Decreased expression (26):
TLCD3A, MRPS2, SLC35A1, IARS2, HACD3, ZDHHC6, PLK1, FIS1, RNF167, EIF5, MAPK13, HMG20B, ZNF586, GET3, LRPAP1, HSPA4, SESN1, MAPKAP1, CCT7, EPHX3, CRTAP, PDZD2, DSE, POLE, BCAS3,
RAB9A
